Mycnos1 Mycn-Amplified Retinoblastoma Rb1 GSE161449 1
Homo sapiens, Enrichr library RNAseq Automatic GEO Signatures Human

Study: GSE161449
Set type: genes differentially expressed between conditions of a GEO RNA-seq study

Up-regulated or higher (250):
ABCC9, ABLIM1, ABRACL, ADGRL1, ADRA1A, ADRB1, AHI1, AIDA, AKAP12, ALCAM, ANKRD19P, ANO3, ANTXR1, AP1S1, APCDD1, APLP2, ARHGAP10, ARHGAP32, ARHGEF40, ARK2C, ARPC5, ASAP1, ASAP2, ATP11C, ATP8B2,
AUTS2, BAHCC1, BASP1, BHLHE22, C1orf115, C1orf21, C3orf70, CADM1, CALB2, CALML4, CASP1, CASZ1, CD47, CDO1, CECR2, CEMIP2, CHN2, CKAP4, CMSS1, CNKSR3, CNN3, CNR1, CPLX2, CPLX3, CSMD1,
CUX2, CYFIP1, DAB1, DACH1, DCLK1, DCN, DIAPH3, DLC1, DLL1, DLX1, DLX2, DPP6, DQX1, DSCAML1, DUSP10, DUSP4, EBF3, EDA, ELAVL2, EPHA4, EPHA5, EYA4, FAM20C, FBN3, FEZF1,
FGF9, FGFR1, FOCAD, FYN, FZD7, GALNTL6, GAP43, GATA6, GLB1L3, GLUL, GMPR, GNAQ, GNB1, GNB2, GPD1L, GRB10, GRIN2A, GRM8, HECW2, HEY1, HMGCS1, HTATSF1, IDI1, INKA2, INSYN2A,
IRX3, IRX5, ISL1, JADE3, JAG1, JARID2, KCNA4, KCNH1, KCNH5, KCNH8, KCTD8, KIAA1549, KIF5C, L1TD1, LBX1, LGI2, LHX2, LHX3, LIN7A, LRRC38, LRRN1, LRRN3, LUZP1, MAMLD1, MAN2A2,
MAP3K5, MAPK8, MARCHF4, MBNL3, MDGA1, MDGA2, MEX3B, MLLT3, MMD, MNX1, MRPS10P1, MSANTD3-TMEFF1, MTAP, NALF1, NAV2, NEFL, NEFM, NETO1, NEUROD2, NFIB, NHLH2, NOVA1, NR2F1, NRG1, NSG1,
NTF3, PAPSS1, PATJ, PCDH10, PCDH7, PCDH9, PCDHAC2, PCK2, PDE10A, PDLIM5, PELI2, PGAP4, PIP4K2A, PITPNA, PLEKHH1, POU4F2, PPP1R17, PPP1R1C, PPP2R2C, PROX1, PTPRD, RAB6B, RAI14, RBFOX2, RCOR2,
RGMB, RNF152, RPRM, RTN4RL2, RYR2, SAMD11, SATB1, SDK2, SETD7, SFMBT2, SFRP2, SGCD, SGK1, SIPA1L2, SIRPA, SIX1, SIX3, SLC12A5, SLC29A4, SLC30A3, SLC37A1, SLIT2, SLIT3, SLITRK1, SMAD9,
SMOC1, SMOX, SOBP, SOCS2, SP9, SPART, SPON1, SPRED2, SPRY2, SPSB4, SSBP3, ST3GAL6, ST6GALNAC5, ST8SIA1, ST8SIA2, ST8SIA3, STC1, STMN2, STUM, STX1A, SVIP, TBC1D9, TENM3, TFF1, TJP1,
TLE4, TMEM131L, TMEM132E, TMX4, TNIK, TNRC18, TPPP, TRIB2, TRIM36, UBE2QL1, UNC5C, UNC79, UNCX, USP46, VEGFD, VGF, VSNL1, VWC2, ZBTB10, ZDHHC11B, ZFAT, ZFPM2, ZNF423, ZNF467, ZNF536

Down-regulated or lower (250):
S100A13, NPTX2, ZBTB38, ARRB1, NTNG2, SLC13A2, XKR7, ADAMTS14, OXCT2, PTGFR, EGF, SLIT1, SCG5, PITPNM2, GRIP2, PRPH2, SH3BP5, FREM1, PPFIA2, ADORA1, LGI4, ALOX5, TUNAR, MAB21L2, PHLDB2,
SLC23A2, FAAH, CPE, VXN, SYT1, TP53INP2, LRP4, LRCH1, FARS2, NBEA, CHGB, NBPF10, ATP9A, NNMT, ROGDI, ANKRD33B, SLC44A1, TRIM58, P3H3, NXNL1, IGSF1, KCNT2, MPO, DTX1, CLCN5,
SASH1, PLEKHG4, ESRRG, BICD1, DBX1, CDH23, MPPED1, IMPDH1, TAGLN2, SGIP1, SULT1A1, MPP4, SALL4, FSTL1, RCBTB1, TIAM2, GRIN1, GOLGA6D, FRMPD1, UBL3, CPLX4, GALNT18, EXTL1, SH3GL2, AIPL1,
GRIN2B, ARHGEF9, HCN1, KIF21B, PCBP3, FMN1, HEG1, ENOX1, DOC2B, RP1L1, RAX, BOK, NRN1L, GRK1, NIPAL4, AKAP13, MYO10, HSPA12A, UNC119, CPXM1, PLPPR1, LRCH2, PLEKHB1, OSBP2, MAP3K19,
TMEM151B, ATP2B4, EHD4, PRCD, RAC2, MBNL1, KCNK12, SLC29A3, USH2A, SHROOM3, RHBDL3, FAAHP1, RELN, HLA-C, KIRREL1, NEURL1B, TRIM47, ROBO2, ABCA5, SEPTIN4, RASD1, B3GAT2, SGK3, NANOS1, DNMBP,
ARHGEF28, AGL, MTCL1, SNX29, SLC6A11, TCF7L1, GNGT2, PRPS2, CLCN4, RBP3, KLHDC8B, SMAD2, FBLN2, LPCAT1, FAM222A, CLMN, PKP2, CCDC188, GUCA1A, DIXDC1, CNTNAP4, SLC6A17, TFCP2L1, CEP164, PPP1R14A,
SFRP1, TM7SF3, COL8A2, GNAT2, AFAP1, RCAN3, CDHR1, MAP6, MAK, TRIM14, ITPR2, PSD4, RPGRIP1, C7orf33, FILIP1L, IQGAP2, RS1, PLEKHG3, CACNA1S, KCNH6, GSN, LIMK2, PACSIN1, HOXC4, SEMA3F,
MAOA, TSPAN33, ECE1, MAB21L1, ATOH8, ABCA4, BAIAP2L1, TTC8, DSCAM, SRGAP3, KIF13A, ZDHHC22, GDAP1L1, RP1, PLXDC1, MXRA5, HS6ST1, LARGE2, AC096949.1, RGS11, TMEM184A, SEC14L5, FAM107A, ARR3, PKP1,
SLC6A8, PALD1, CAMK1D, TENM2, KCNV2, ANK2, PDE6H, PARVB, ALPK3, BMP8B, PTGS1, NIPAL2, CLSTN1, LRIT3, PPM1H, RCVRN, SPTBN5, RERG, PRICKLE2, SLC18B1, MYT1L, ITGAV, ALPL, SCN2A, STON2,
WWC1, NELL2, TLE6, NRN1, TBC1D23, NEDD4L, GRM4, LRATD2, PLCXD2, LLGL2, KLRG2, ADCYAP1R1, SALL1, P2RY1, GPM6A, TMEM108, CORO2B, FOXP2, PDE6C, KIAA1614, CRACR2A, ASIC4, SPARC, MFAP3L, DMBX1
